# CPC005 A549 6H-mk 212-10.0

Organism: Homo sapiens
Source: Enrichr library LINCS L1000 Chem Pert
Set type: genes differentially expressed after treatment with a drug or compound
Resource: https://clue.io/

Up-regulated or higher (29):
- ACSF2 (acyl-CoA synthetase family member 2)
- AICDA (activation induced cytidine deaminase)
- ATG9A (autophagy related 9A)
- ATP13A3 (ATPase 13A3)
- C6orf62 (chromosome 6 open reading frame 62)
- CAPNS1 (calpain small subunit 1)
- CAT (catalase)
- CD40 (CD40 molecule)
- CIB2 (calcium and integrin binding family member 2)
- CREB3L1 (cAMP responsive element binding protein 3 like 1)
- DSP (desmoplakin)
- ELK4 (ETS transcription factor ELK4)
- FRMPD4 (FERM and PDZ domain containing 4)
- GAA (alpha glucosidase)
- HRC (histidine rich calcium binding protein)
- IFNA2 (interferon alpha 2)
- ILK (integrin linked kinase)
- ITFG2 (integrin alpha FG-GAP repeat containing 2)
- LCN2 (lipocalin 2)
- MEAK7 (MTOR associated protein MEAK7)
- NCKAP1 (NCK associated protein 1)
- NFATC3 (nuclear factor of activated T cells 3)
- PLEKHH3 (pleckstrin homology, MyTH4 and FERM domain containing H3)
- PRPF18 (pre-mRNA processing factor 18)
- RAB11B (RAB11B, member RAS oncogene family)
- SLC35A1 (solute carrier family 35 member A1)
- SYK (spleen associated tyrosine kinase)
- TMEM144 (transmembrane protein 144)
- ZWINT (ZW10 interacting kinetochore protein)

Down-regulated or lower (31):
- AK2 (adenylate kinase 2)
- APIP (APAF1 interacting protein)
- ATP5PF (ATP synthase peripheral stalk subunit F6)
- ATXN2L (ataxin 2 like)
- B9D2 (B9 domain containing 2)
- CD44 (CD44 molecule (IN blood group))
- CDC14B (cell division cycle 14B)
- CDK13 (cyclin dependent kinase 13)
- CDK16 (cyclin dependent kinase 16)
- CLN5 (CLN5 lysosomal BMP synthase)
- EFCAB11 (EF-hand calcium binding domain 11)
- EIF1AX (eukaryotic translation initiation factor 1A X-linked)
- ENPP1 (ectonucleotide pyrophosphatase/phosphodiesterase 1)
- EPAS1 (endothelial PAS domain protein 1)
- HOXA10 (homeobox A10)
- HSPH1 (heat shock protein family H (Hsp110) member 1)
- IGHM (immunoglobulin heavy constant mu)
- IL22RA1 (interleukin 22 receptor subunit alpha 1)
- JUN (Jun proto-oncogene, AP-1 transcription factor subunit)
- KIF18B (kinesin family member 18B)
- MAPKBP1 (mitogen-activated protein kinase binding protein 1)
- NALF2 (NALCN channel auxiliary factor 2)
- OGDH (oxoglutarate dehydrogenase)
- PKLR (pyruvate kinase L/R)
- PRAF2 (PRA1 domain family member 2)
- RNPS1 (RNA binding protein with serine rich domain 1)
- TALDO1 (transaldolase 1)
- TANC2 (tetratricopeptide repeat, ankyrin repeat and coiled-coil containing 2)
- TCF12 (transcription factor 12)
- TOR1A (torsin family 1 member A)
- XK (X-linked Kx blood group antigen, Kell and VPS13A binding protein)
